Organism: Homo sapiens
Source: Harmonizome dataset CM4AI KOLF21J CRISPRi Gene Perturbation Atlas
Set type: gene perturbation
Association: gene-gene perturbation associations by differential expression of gene A following perturbation of gene B
Measurement: gene expression by RNA-seq

Increased expression (309):
RNF212, CACNA1I, LYVE1, COL16A1, GFAP, SULT1A4, FNDC7, LBP, ASPA, REN, NLRP10, KCNIP3, CD68, CRIP1, BMP8B, PAX5, PTAFR, SLC26A7, IGFL2, NANOS3, TMEM176B, TMEM176A, C1orf116, TMEM151A, HES4,
ERN2, TBX15, RASSF10, RRAD, AZGP1, GMNC, TMEM121, NWD2, FAM9B, SLC10A6, EPHB3, CNDP1, ERAP2, PRSS22, PFKFB1, CTAG2, GRM6, TMEM184A, RBP4, KIF19, ABCA4, LVRN, OIT3, NPIPA2, RFX6,
B3GNT6, B3GNT4, ATOH1, MYO1G, TMC3, TMC2, ATP1A4, OVCH1, CHRNB2, FAM181B, TPPP, IL17D, DNAAF19, ASDURF, DERPC, H1-6, GIPC3, OPRM1, GPR34, DNAAF1, FIMP1, FOXN4, ADRB1, SAG, TMEM196,
RASD1, SMIM41, MINAR2, TAMALIN, THSD8, STRIT1, DUSP13B, SAXO4, CFAP97D2, CD8B2, ACP7, FYB2, LHFPL7, CFAP299, H2AC1, JHY, GBA1, SPATA22, SDR16C5, C3orf80, CD48, IRF5, MAGEB2, PCDHA6, ACTL8,
TMEM229A, SMPDL3A, USH1G, SCARA5, ZNF517, LHCGR, TMPRSS11A, LIX1, CD79A, OR2AT4, DYNAP, HNF1A, DLK1, MOV10L1, FGFBP1, FAM131C, CLEC17A, NR0B1, MS4A13, PRRT1, HSPB6, MIA, C1orf162, CD5, MPZL2,
GOLGA6B, ADAM8, ADAM7, SLC6A17, SLC52A1, PAGE4, MAMLD1, HSD17B1, DRD3, C2CD4B, PCDHGA4, URAD, TBC1D10C, ADGRD1, CXCR2, GBA3, NCR3LG1, C17orf107, PCDHGB4, NACA2, LRRC46, MYF5, CT55, RGS11, SLC14A2,
OPRK1, HSD17B13, TAT, BCO1, CDH26, GPHA2, TSPAN19, FAIM2, MEPE, GBX1, WNT4, ALOX12B, TTC22, TTC29, SYT5, BTG4, QRFP, TMPPE, NTN5, ISLR, IL19, COL17A1, SFRP5, FBXO40, SIRPG,
SPATA9, SVOP, SLCO2B1, TF, PTHLH, SCNN1B, TRHR, IL12A, BCAS1, MAEL, SCGB1A1, TMEM86B, GPRC5A, GREM1, TRPM1, ANGPTL4, NTNG2, PTPN7, C9orf57, AGR3, TBC1D28, PPP1R3D, ALLC, SFN, RORC,
SLC8A3, SPRN, DISP2, CMTM5, ANKRD7, TSKS, SHISA3, LST1, CYP2J2, CSPG4, FUT3, CHRNA4, OLFM3, STAC2, CBR3, DCDC2, TOP1MT, SH3BP4, DZANK1, ZMYM4, MLLT3, FBXO3, DIS3, GNS, MZT2B,
TJP3, DDX60, QRICH2, SMIM10L2A, TRIM14, TBL1X, SUMF1, LFNG, SLC6A6, TOLLIP, PIK3R4, EIF4ENIF1, NFKBIB, TESMIN, MYL11, IL13RA1, ERLIN1, GPC5, ZMIZ1, WNK4, KLK5, DNAI2, CEL, SCD5, OTX1,
RGN, NALCN, ACVR1C, SF3A1, TTYH3, LRCH4, IGSF1, LRP11, TRIM38, ZNF587B, HMGA2, OOEP, METTL6, OLFM1, CA5B, NDUFS3, ATG2A, SFXN1, ZNF718, TSLIG3A, FLT1, POM121L2, HAS3, SSX2IP, MMGT1,
GNAI1, CLIC6, GPAT4, COQ4, BCAR3, TGOLN2, NAT10, LSM10, KRT19, EGLN1, HACD1, CHST12, MALT1, NOA1, FNDC3B, SUGP2, PKN3, MROH1, ZNF354A, CCT6B, NME9, IL10RB, SSR1, CBLL1, WDR6,
FDFT1, UQCRH, CSDE1, SLC71A2, SYF2, SEMA4C, APBA1, CMC1, ANAPC11

Decreased expression (146):
- NFIC (nuclear factor I C)
- SLC39A13 (solute carrier family 39 member 13)
- ARHGEF33 (Rho guanine nucleotide exchange factor 33)
- TLL1 (tolloid like 1)
- LIX1L (limb and CNS expressed 1 like)
- MARCHF9 (membrane associated ring-CH-type finger 9)
- ABI3 (ABI family member 3)
- GPR37 (G protein-coupled receptor 37)
- CCDC184 (coiled-coil domain containing 184)
- GPR3 (G protein-coupled receptor 3)
- CNTNAP3B (contactin associated protein family member 3B)
- ZNF707 (zinc finger protein 707)
- GPC1 (glypican 1)
- TNS2 (tensin 2)
- MYT1 (myelin transcription factor 1)
- SCN7A (sodium voltage-gated channel alpha subunit 7)
- NAP1L5 (nucleosome assembly protein 1 like 5)
- SPDYE2B (speedy/RINGO cell cycle regulator family member E2B)
- SYTL5 (synaptotagmin like 5)
- ADM5 (adrenomedullin 5 (putative))
- PLGLB1 (plasminogen like B1)
- OR6A2 (olfactory receptor family 6 subfamily A member 2)
- NLRP7 (NLR family pyrin domain containing 7)
- LURAP1L (leucine rich adaptor protein 1 like)
- FAM90A1 (family with sequence similarity 90 member A1)
- PTGER1 (prostaglandin E receptor 1)
- TDRD1 (tudor domain containing 1)
- SGPP2 (sphingosine-1-phosphate phosphatase 2)
- HEPHL1 (hephaestin like 1)
- MMP26 (matrix metallopeptidase 26)
- SERTM1 (serine rich and transmembrane domain containing 1)
- CNTNAP4 (contactin associated protein family member 4)
- NXPH4 (neurexophilin 4)
- HCRTR1 (hypocretin receptor 1)
- PARP9 (poly(ADP-ribose) polymerase family member 9)
- FGF23 (fibroblast growth factor 23)
- VAMP5 (vesicle associated membrane protein 5)
- BMX (BMX non-receptor tyrosine kinase)
- PDCL2 (phosducin like 2)
- PROX1 (prospero homeobox 1)
- APBB3 (amyloid beta precursor protein binding family B member 3)
- ZNF446 (zinc finger protein 446)
- SERPINA5 (serpin family A member 5)
- PLAC8 (placenta associated 8)
- EMILIN1 (elastin microfibril interfacer 1)
- KLK6 (kallikrein related peptidase 6)
- TMEM31 (transmembrane protein 31)
- IGSF10 (immunoglobulin superfamily member 10)
- LENG9 (leukocyte receptor cluster member 9)
- FBXO15 (F-box protein 15)
- TENT5D (terminal nucleotidyltransferase 5D)
- AKAP3 (A-kinase anchoring protein 3)
- L1TD1 (LINE1 type transposase domain containing 1)
- ENY2 (ENY2 transcription and export complex 2 subunit)
- EEPD1 (endonuclease/exonuclease/phosphatase family domain containing 1)
- MELTF (melanotransferrin)
- LGALS3 (galectin 3)
- TAF4 (TATA-box binding protein associated factor 4)
- OSBPL6 (oxysterol binding protein like 6)
- GPR143 (G protein-coupled receptor 143)
- VMP1 (vacuole membrane protein 1)
- NFE2L2 (NFE2 like bZIP transcription factor 2)
- ZNF512B (zinc finger protein 512B)
- CREB5 (cAMP responsive element binding protein 5)
- FTCDNL1 (formiminotransferase cyclodeaminase N-terminal like)
- IGSF5 (immunoglobulin superfamily member 5)
- RBP7 (retinol binding protein 7)
- S100PBP (S100P binding protein)
- GREB1 (growth regulating estrogen receptor binding 1)
- GSTM4 (glutathione S-transferase mu 4)
- BICD2 (BICD cargo adaptor 2)
- TMEM209 (transmembrane protein 209)
- ERICH6 (glutamate rich 6)
- TMOD1 (tropomodulin 1)
- UCMA (upper zone of growth plate and cartilage matrix associated)
- PTGES3L (prostaglandin E synthase 3 like)
- SFRP1 (secreted frizzled related protein 1)
- BAIAP2L1 (BAR/IMD domain containing adaptor protein 2 like 1)
- ZNG1E (Zn regulated GTPase metalloprotein activator 1E)
- USP36 (ubiquitin specific peptidase 36)
- BST1 (bone marrow stromal cell antigen 1)
- CIMAP3 (ciliary microtubule associated protein 3)
- TSHR (thyroid stimulating hormone receptor)
- CHRNA9 (cholinergic receptor nicotinic alpha 9 subunit)
- GFM1 (G elongation factor mitochondrial 1)
- GAS1 (growth arrest specific 1)
- ERG28 (ergosterol biosynthesis 28 homolog)
- URM1 (ubiquitin related modifier 1)
- BNIP3L (BCL2 interacting protein 3 like)
- GHITM (growth hormone inducible transmembrane protein)
- SIPA1L1 (signal induced proliferation associated 1 like 1)
- METTL18 (methyltransferase 18, RPL3 N3(tau)-histidine)
- BIVM (basic, immunoglobulin-like variable motif containing)
- STS (steroid sulfatase)
- SLC9B1 (solute carrier family 9 member B1)
- RABGGTA (Rab geranylgeranyltransferase subunit alpha)
- SURF2 (surfeit 2)
- TXLNG (taxilin gamma)
- RAMAC (RNA guanine-7 methyltransferase activating subunit)
- PGM1 (phosphoglucomutase 1)
- MEGF11 (multiple EGF like domains 11)
- MNAT1 (MNAT1 component of CDK activating kinase)
- CR1 (complement C3b/C4b receptor 1 (Knops blood group))
- CTDSP1 (CTD small phosphatase 1)
- TMEM187 (transmembrane protein 187)
- HFE (homeostatic iron regulator)
- SLC3A1 (solute carrier family 3 member 1)
- CA3 (carbonic anhydrase 3)
- MASTL (microtubule associated serine/threonine kinase like)
- MARVELD2 (MARVEL domain containing 2)
- ACOT2 (acyl-CoA thioesterase 2)
- BRWD1 (bromodomain and WD repeat domain containing 1)
- CCT3 (chaperonin containing TCP1 subunit 3)
- VASN (vasorin)
- SERP1 (stress associated endoplasmic reticulum protein 1)
- SLC29A2 (solute carrier family 29 member 2)
- NDUFAF4 (NADH:ubiquinone oxidoreductase complex assembly factor 4)
- PRCP (prolylcarboxypeptidase)
- SAT1 (spermidine/spermine N1-acetyltransferase 1)
- DBI (diazepam binding inhibitor, acyl-CoA binding protein)
- SFPQ (splicing factor proline and glutamine rich)
- CD247 (CD247 molecule)
- SLC5A10 (solute carrier family 5 member 10)
- SPESP1 (sperm equatorial segment protein 1)
- MIDEAS (mitotic deacetylase associated SANT domain protein)
- SNX16 (sorting nexin 16)
- SYDE1 (synapse defective Rho GTPase activating protein 1)
- NUB1 (negative regulator of ubiquitin like proteins 1)
- SMAP1 (small ArfGAP 1)
- GAREM1 (GRB2 associated regulator of MAPK1 subtype 1)
- ZC3H12B (zinc finger CCCH-type containing 12B)
- EML6 (EMAP like 6)
- RPL24 (ribosomal protein L24)
- RTL4 (retrotransposon Gag like 4)
- TWF2 (twinfilin actin binding protein 2)
- VDAC1 (voltage dependent anion channel 1)
- GLCE (glucuronic acid epimerase)
- SRGAP1 (SLIT-ROBO Rho GTPase activating protein 1)
- URB1 (URB1 ribosome biogenesis factor)
- SEZ6L2 (seizure related 6 homolog like 2)
- TRIM6 (tripartite motif containing 6)
- METTL27 (methyltransferase like 27)
- NBPF9 (NBPF member 9)
- ANP32A (acidic nuclear phosphoprotein 32 family member A)
- GLMN (glomulin)
- NUDT9 (nudix hydrolase 9)

Gene set: GRPR
gastrin-releasing peptide receptor. Gastrin-releasing peptide (GRP) regulates numerous functions of the gastrointestinal and central nervous systems, including release of gastrointestinal hormones, smooth muscle cell contraction, and epithelial cell proliferation and is a potent mitogen for neoplastic tissues. The effects of GRP are mediated through the gastrin-releasing peptide receptor. This receptor is a glycosylated, 7-transmembrane G-protein coupled receptor that activates the phospholipase C signaling pathway. The receptor is aberrantly expressed in numerous cancers such as those of the lung, colon, and prostate. An individual with autism and multiple exostoses was found to have a balanced translocation between chromosome 8 and a chromosome X breakpoint located within the gastrin-releasing peptide receptor gene. [provided by RefSeq, Jul 2008] (NCBI Entrez Gene Database, 2925)
